Organism: Homo sapiens
Source: CM4AI KOLF21J CRISPRi Gene Perturbation Atlas, Harmonizome

Up-regulated genes (266):
ABCA4 ACHE ACKR4 ACTL6B ADAM8 ADGRG3 ADM ADRA2A AKR1D1 ALDH3B2 ALOX12 ALOX15 ALOX5AP ANKRD53 AOC1 APBB3 APOL1 ARR3 ART4 ASCL5 ATP13A3 AUNIP B3GNT4 B3GNT7 B4GALNT1
BBS4 BCAS3 BHLHA9 BHLHE40 BHMT BLNK BMP5 BMX BTC C1QA C22orf42 C4orf50 C5AR2 C6orf118 CA5B CALR3 CASQ1 CCDC163 CCDC190 CD5L CD7 CDC42EP4 CDKL1 CEP19 CFC1
CHRFAM7A CLEC2D CNDP1 COL9A2 CSPG4 CYP1B1 CYP2C8 CYP2E1 CYP4X1 DAND5 DAP3 DBH DCST1 DCTN2 DDIT4L DENND2D DLGAP4 DNAI2 DNAJB7 DRC12 DRD3 ECD EFNA4 EIF3M ELFN2
EPPIN FAM131B FAM240C FAM25A FBRSL1 FBXO17 FCN3 FKBP1C FMO3 FPR2 GABARAP GABBR2 GABRD GAD2 GALR3 GBA3 GBX1 GDF9 GJD3 GLIPR1L1 GLT1D1 GOSR1 GP5 GPBP1 GPR34
GPR78 GRID2 H2BC1 H4C14 HIGD1B HLA-DOB HMOX1 HNF4A HRCT1 HRH4 IDI2 IHO1 IL19 IL23A IL2RB IMPG2 INPP4B IRF7 KCNJ2 KCTD21 KHSRP KLHDC1 KNG1 LAMB4 LBHD1
LGALS12 LGR6 LOC114841035 LOXL2 LRIT3 LRRC38 LRRC4 LTB4R2 LYL1 MAL MAP3K19 MATCAP2 MB21D2 MCRIP1 MEI1 MFNG MGLL MLIP MLPH MPPED1 MR1 MRPS6 MTTP MUC6 MYH3
MYO15A MYO18A MYO1G NDNF NGB NIM1K NOG NT5E NUDT3 OPLAH OR2A7 OR4M2 OR7C1 OVCH1 PAQR9 PARVG PCDHB13 PCNX2 PDZD9 PENK PKD2 PLA2G10 PLA2G4A PLA2G4B PLA2G6
PLIN4 PNLDC1 PNLIPRP2 PNMA8C PODNL1 PPM1J PPP1R14C PRELP PRKAR2A PRPF4 PRR20G PRSS57 PTGR3 PTGS1 PTGS2 PYDC1 PZP RAB40A RAB6A RAD51AP2 RAET1G RAPGEF5 RGPD5 RHOJ RIIAD1
ROBO2 RRH RTN4RL1 RTP1 RUMY1 SEMA3G SERPINC1 SEZ6 SFRP5 SFTPB SHISA7 SIAH1 SIGLEC5 SIX1 SLC10A1 SLC14A2 SLC24A1 SLC26A4 SLC28A1 SLC51B SLC6A13 SLCO2B1 SLFN5 SMIM43 SMKR1
SOST SPMIP10 SPRING1 SPTBN5 STAT5A SULT1A2 SYT7 TCP11 TENT5D TEX35 THRSP TIE1 TM4SF1 TMC8 TMED7 TMEM238 TMEM71 TMEM88 TMT1A TNFRSF10A TRAIP TRIM31 TTBK1 TUBB8 TWIST2
TYMP UPK1A UPK3A USP32 UTS2B VSTM2L WAS WDR93 ZBP1 ZBTB16 ZFP42 ZNF296 ZNF396 ZNF469 ZNF664-RFLNA ZNF98

Silenced gene: CENPE
